Organism: Homo sapiens
Source: Enrichr library HDSigDB Human 2021
Set type: gene signatures collected for Huntington's disease research
Resource: https://www.hdinhd.org/

Genes (108):
- ABCF2 (ATP binding cassette subfamily F member 2)
- ABCF2-H2BK1 (ABCF2-H2BK1 readthrough)
- ADHFE1 (alcohol dehydrogenase iron containing 1)
- AMFR (autocrine motility factor receptor)
- AMHR2 (anti-Mullerian hormone receptor type 2)
- AMPD3 (adenosine monophosphate deaminase 3)
- ARHGAP18 (Rho GTPase activating protein 18)
- ARL6 (ARF like GTPase 6)
- ARMC8 (armadillo repeat containing 8)
- ASMT (acetylserotonin O-methyltransferase)
- ATP6V1G2 (ATPase H+ transporting V1 subunit G2)
- BAD (BCL2 associated agonist of cell death)
- BCAT2 (branched chain amino acid transaminase 2)
- CALM1 (calmodulin 1)
- CBX6 (chromobox 6)
- CDC14A (cell division cycle 14A)
- CERK (ceramide kinase)
- CFAP126 (cilia and flagella associated protein 126)
- CHCHD5 (coiled-coil-helix-coiled-coil-helix domain containing 5)
- CHI3L1 (chitinase 3 like 1)
- CRIPT (CXXC repeat containing interactor of PDZ3 domain)
- DBNDD2 (dysbindin domain containing 2)
- DNPEP (aspartyl aminopeptidase)
- DPP9 (dipeptidyl peptidase 9)
- DRC2 (dynein regulatory complex subunit 2)
- DTX3 (deltex E3 ubiquitin ligase 3)
- EPB41L4A (erythrocyte membrane protein band 4.1 like 4A)
- ERCC1 (ERCC excision repair 1, endonuclease non-catalytic subunit)
- FBXO33 (F-box protein 33)
- FKBP8 (FKBP prolyl isomerase 8)
- FRMD8 (FERM domain containing 8)
- FRMD8P1 (FERM domain containing 8 pseudogene 1)
- FURIN (furin, paired basic amino acid cleaving enzyme)
- GLS (glutaminase)
- GNL2 (G protein nucleolar 2)
- GPR135 (G protein-coupled receptor 135)
- GPR62 (G protein-coupled receptor 62)
- HADHA (hydroxyacyl-CoA dehydrogenase trifunctional multienzyme complex subunit alpha)
- HELB (DNA helicase B)
- HERPUD1 (homocysteine inducible ER protein with ubiquitin like domain 1)
- HUNK (hormonally up-regulated Neu-associated kinase)
- IER5L (immediate early response 5 like)
- JAK2 (Janus kinase 2)
- KDM8 (lysine demethylase 8 (putative))
- KRT1 (keratin 1)
- LGALS1 (galectin 1)
- LHFPL5 (LHFPL tetraspan subfamily member 5)
- LOXL3 (lysyl oxidase like 3)
- LTBP3 (latent transforming growth factor beta binding protein 3)
- LYPLA2 (lysophospholipase 2)
- MAD2L1BP (MAD2L1 binding protein)
- MAPK13 (mitogen-activated protein kinase 13)
- MDC1 (mediator of DNA damage checkpoint 1)
- MRPS15 (mitochondrial ribosomal protein S15)
- MS4A6A (membrane spanning 4-domains A6A)
- MS4A6E (membrane spanning 4-domains A6E)
- NAA20 (N-alpha-acetyltransferase 20, NatB catalytic subunit)
- NIM1K (NIM1 serine/threonine protein kinase)
- NME6 (NME/NM23 nucleoside diphosphate kinase 6)
- NR2C1 (nuclear receptor subfamily 2 group C member 1)
- OASL (2'-5'-oligoadenylate synthetase like)
- OCM (oncomodulin)
- OCM2 (oncomodulin 2)
- OSBPL8 (oxysterol binding protein like 8)
- PANX2 (pannexin 2)
- PEX16 (peroxisomal biogenesis factor 16)
- PHYHD1 (phytanoyl-CoA dioxygenase domain containing 1)
- PIGL (phosphatidylinositol glycan anchor biosynthesis class L)
- PIH1D1 (PIH1 domain containing 1)
- PIRT (phosphoinositide interacting regulator of transient receptor potential channels)
- PLA2G15 (phospholipase A2 group XV)
- PLCD1 (phospholipase C delta 1)
- PLEKHH1 (pleckstrin homology, MyTH4 and FERM domain containing H1)
- PLXNB1 (plexin B1)
- PPT2 (palmitoyl-protein thioesterase 2)
- PRAF2 (PRA1 domain family member 2)
- PRKAR2A (protein kinase cAMP-dependent type II regulatory subunit alpha)
- PSEN1 (presenilin 1)
- PSMB8 (proteasome 20S subunit beta 8)
- RCBTB2 (RCC1 and BTB domain containing protein 2)
- RFLNB (refilin B)
- RPS16 (ribosomal protein S16)
- S100A13 (S100 calcium binding protein A13)
- S100A3 (S100 calcium binding protein A3)
- S1PR5 (sphingosine-1-phosphate receptor 5)
- SEC24D (SEC24 homolog D, COPII component)
- SGSM3 (small G protein signaling modulator 3)
- SLC25A20 (solute carrier family 25 member 20)
- SLC39A6 (solute carrier family 39 member 6)
- SLC5A5 (solute carrier family 5 member 5)
- SLC66A2 (solute carrier family 66 member 2)
- SMAD4 (SMAD family member 4)
- SMPD3 (sphingomyelin phosphodiesterase 3)
- SNX18 (sorting nexin 18)
- SPECC1L (sperm antigen with calponin homology and coiled-coil domains 1 like)
- SRGAP1 (SLIT-ROBO Rho GTPase activating protein 1)
- SUOX (sulfite oxidase)
- TDRD5 (tudor domain containing 5)
- TEKT2 (tektin 2)
- TMEM62 (transmembrane protein 62)
- TRPV2 (transient receptor potential cation channel subfamily V member 2)
- TTC9 (tetratricopeptide repeat domain 9)
- TTF2 (transcription termination factor 2)
- UMODL1 (uromodulin like 1)
- UNC80 (unc-80 subunit of NALCN channel complex)
- UTP18 (UTP18 small subunit processome component)
- WDR27 (WD repeat domain 27)
- ZMYND8 (zinc finger MYND-type containing 8)

Gene set: Genes Down-Regulated In HttQ74 Changed Genes After 1 D Of Induction In PC12 Cells GSE10581
Study: GSE10581
